Organism: Homo sapiens
Source: Enrichr library LINCS L1000 Chem Pert
Set type: genes differentially expressed after treatment with a drug or compound
Resource: https://clue.io/

Up-regulated or higher (80):
ADAMTS7, ADH5, AIPL1, ALDH3A1, APEH, APOC2, AQP1, ARIH1, ARL6IP1, ASB4, ASRGL1, ATP11A, ATP2B1, ATP5PD, ATP6V1F, ATXN10, ATXN2L, BAIAP2, BCLAF1, BMP10, BRCA2, C1orf35, C5, CA4, CARMIL1,
CCR9, CDC40, CDH3, CDKN3, CEP72, CHD7, CHD8, CLDN15, CLN8, CSF2RA, CTF1, CYP3A43, CYP4A11, DKK3, EIF3M, EPO, FAM234B, FBXO9, FOXM1, GATA4, GLP2R, GPR137, HDAC6, HEMK1, HES1,
HNRNPH2, INHBE, IVNS1ABP, JPT2, KBTBD2, KCNQ2, KIRREL1, LAP3, LPAL2, MAPRE3, MOG, MVB12B, NPHP4, PHKG2, PPP1CA, PPP2R5D, RBM15B, REEP5, SH3BP5, SLC5A6, URI1, UTP14A, ZNF783, ZNF79, ZNF839,
ZNHIT2, ZNHIT6, ZPBP, ZSCAN12, ZYX

Down-regulated or lower (43):
CHST3, COL8A1, DTNA, CUL4B, KDM6A, ZSCAN5A, ZSWIM1, ZSCAN2, NTRK2, ZSCAN18, PRB1, HSPH1, CDK2, EML3, BMAL1, DNAJC4, ZWILCH, CENPC, CNOT4, BIN3-IT1, HFE, DHRS2, CCL22, AGGF1, BCAT2,
IGFALS, CCR1, EPS8L1, ZMYND11, ANAPC13, SCP2, PSMC6, GINS3, FGFR2, CYP2A7P1, CDC45, HAB1, IGF2R, GAPDH, ABHD2, MELK, AMOT, IGHM

Gene set: CPC008 HEPG2 6H-vu0415555-1-10.0
